Understanding Cooperation Tal1 Leukaemia GSE98899 6
Mus musculus, Enrichr library RNAseq Automatic GEO Signatures Mouse

Study: GSE98899
Set type: genes differentially expressed between conditions of a GEO RNA-seq study

Up-regulated or higher (250):
Rnf43 Pim1 Tbc1d8 Anxa2 Tuba1b Gzmb Dock5 Armcx4 Pgm2 Irf8 Txnip Plin2 Chil3 Adam8 Lmo2 Tshz2 Rpn2 Arid3a Xbp1 Baiap2 Ctsg Relt Lcn2 Unc93b1 Prr5
Hacd4 Anxa6 Gab2 Ifitm1 Il4ra Cd44 Itgb2 Coro1a Pcyt1a Lratd2 Rhob Ncf2 Sesn2 Ndrg1 Padi4 Dglucy Eif4a-ps4 Cdkn1a Pirb Tubb3 Gda Gbp2 Lsp1 Kctd12 Psg17
Mapkapk2 Emilin2 Eps8l1 Fxyd5 Cpne2 Herpud1 Mmp9 Eif2s3y Padi2 Lgals1 Fam111a Plp2 Itgam Rab44 Psap Slc15a4 Rap1gap2 Rps6ka1 Ptpn6 Vsir Cd33 Ahnak Rasa3 Cltc Slco4a1
Thbs1 Atp1a3 Tns1 Ngp Socs2 Mpeg1 Fgd2 Csf3r Gm15446 Pmaip1 Slfn2 Nfkb1 Bcl2 C3 Eno1 Hk3 Dhcr24 Itgb7 Hmgcr Pygl Tpi1 Cd300lb Scart1 F2r Cybb
Cd300lf Macroh2a1 Fcgr3 Khdc1a Rhog Lilrb4a Tmtc2 Pi16 Aldoa Lrrk2 Notch2 Bhlhe40 Klf2 Gapdh Il6ra Arl4c Plin3 Pkm Ly6c2 Csf2rb2 Nin Ldlr Rasgrp4 Samhd1 Camp
Kmo Blcap Anxa1 Zmat3 Tkt Coro1c Pik3r5 Mpo Lyst Tpcn1 Il2ra Plek Fcer1g Phgdh Glrx Scin Prdx5 Pim2 Ass1 Lcp1 Ptpn1 Treml2 Gm10182 Nhsl2 Ddx3y
Plcg2 Acsl1 Edil3 Nfam1 Pgam1 Arhgap9 Inpp5d Gbp7 Ccr2 Rogdi Igfbp4 Gvin1 Muc13 Lyz2 Hdc Capg Adgre5 Cish Mapkapk3 Tex2 Pld4 Capn5 Cyp51 Asah1 Klhl30
Mgst2 Plppr3 Sorl1 Prtn3 S100a8 Hmgcs1 Trgc3 Scn4b Ltf Dusp5 Pglyrp1 Dok3 Csf2rb Ccnd2 Snx9 Slc25a12 Capza1 Serpina3g Idi1 Flnb Cstdc4 Rin3 Fgl2 Cst7 Igsf6
Ncoa4 Itgax Sat1 Cited2 S100a4 GM13225 Cd63 Gpi1 Ceacam1 Kirrel1 Cyrib Septin11 Anxa5 Ptpn11 Napsa Ifitm3 Igf2 Ncf4 Plxnc1 Ncf1 Alox5ap Myo1f Podxl Sema4a Arpc1b
Rab27a Fcgr2b Or6f2 Serp1 Slc30a4 Trpm2 Epb41l4b Ier3 Gsr Trgc1 Tyrobp S100a9 Fosl2 Spi1 Lyn Lilrb4b Sprn Dennd4a Myc Hsp90b1 Bst2 Fes Lat2 Rab11fip5 Lrp1

Down-regulated or lower (250):
Mycn Ldlrad4 Slc7a2 Dnajc6 Tedc1 Gigyf1 Tmem181a Rnf170 Rab6b Cd1d1 Mpp4 Amer1 Uck1 Cd1d2 Deptor Mmp11 Kif3c Cd163 Snapc3 Itga4 RP23-385G14.1 Gm2011 AC109138.1 Haus3 Dclk2
Sbsn Zbtb37 H2-Ob Mex3a Zfp326 Rbmx Ampd1 Sgip1 Zfta Dcdc2b Tgfbr3l Pgr Fam169b Rab11fip3 Ccdc157 Zfhx2 Zfyve28 Noct Sec31b Dgka Ivns1abp Ano8 Lgals8 Zfp451 Pigv
Cd226 Ccnl2 Fmo1 Kdm6a Znrf1 Cntrl Slc38a2 Pomt1 B3galnt2 Zfp329 Krabd3 Serpini1 2810408A11Rik Pnpla6 Lztfl1 Neil1 Ypel1 Slc38a6 Iqcc Syn2 Zfp992 Zbtb1 Carns1 Abca1 Gm26992
Abi2 Tpsb2 Zfp783 Als2 Slc34a3 Pkd2l1 Dnah8 Arvcf Colq Gzma Msi2 Sytl4 Miip Ttc3 Eya2 Ephb6 Dhx30 Ramp3 Zfp644 Gm42857 Pou2f1 GM9864 Kmt2d Accs Zbtb20
Trps1 Slc5a3 Nsmf GM10040 Rora Sema6c Tap2 Aqp11 Tmem181b-ps Evpl Mettl27 Stard9 Susd1 Aff4 Lyrm9 Smc4 Mdga1 Pisd-ps2 Dynlt1c Fam193b Mims1 Nrip1 Cntrob Peli1 Casd1
Gnb4 Nup133 Pde1b Gbp4 Rbpms Tia1 Slc9a9 Mzt1 Olfm5 Lypd6b Tespa1 Ikzf2 Hectd4 Dst Robo3 Ubxn11 Inafm1 Scai Ptpn14 Gpc2 Tulp4 Eml5 Slc2a4rg-ps Aim2 Mtcp1
Ms4a6b Ranbp6 Mettl8 Gcnt4 Lime1 Gabbr1 Wdr31 Capza1-ps1 Cd72 Zfp113 Clcn2 Clk1 Aak1 Coro7 Auts2 Haspin Ampd2 Lef1 Tspan32 Abtb1 Edaradd Rhobtb3 Zfp512 Tet3 Bsn
Hnrnpll Mif4gd Kcna3 Lpar6 Gm13241 Nopchap1 Grik5 Itk Skil Fktn Ccl25 Vmn2r84 Cep70 Nsd2 Gm12258 Mprip Tdrd5 Stag3 Ddx39b Lars2 Soat1 St3gal6 H2-Q5 Vamp1 Slc22a3
Rc3h2 Eno3 Zfp773 Ccdc62 Dgke H2-Q6 Dcaf17 Ldb1 Dnhd1 Il7r Yeats2 Gramd1a Gramd2a Plekha5 Tfpi Slc15a2 Tnfsf10 Galc Gbp9 Lax1 Dzip1 Thsd1 Adcy6 Spred3 Pisd-ps1
Gm8113 Eaf1 Ccnj Sacs Gm45038 Hsf2bp Gvin-ps6 Ago3 H2-Q7 Mtf2 Zbtb16 Slc20a1 Itga2b Rab3gap1 AC149090.1 Clec4e Carmil2 Gm15821 Arap2 Slc7a8 Acvr1b Mturn Gse1 Kmt2a Phip
